Organism: Homo sapiens
Source: Harmonizome dataset NIBR DRUG-seq U2OS MoA Box Gene Expression Profiles
Set type: drug perturbation
Association: gene-drug perturbation associations by differential expression of gene following drug perturbation
Measurement: gene expression by RNA-seq

Increased expression (12):
TIMM8B, LGALS1, C12orf57, RPL35, RPL18A, NDUFB7, FES, TMEM258, UXT, RPS19, RPS5, NDUFA11

Set: AB-31-VZ28_0.01uM
Dose=0.01uM, Trifluoperazine, Dopamine D2 Antagonists;Nav1.4 (SkM1) Sodium Channel Blockers;Nav1.7 ( PN1/hNE-Na) Sodium Channel Blockers targeting DRD2, S100A4, SCN4A, SCN9A (Novartis, 5566)
Link: https://pubchem.ncbi.nlm.nih.gov/compound/5566
